Gene list: CRCGN014_HEPG2_24H:I05
Species: Homo sapiens
Database: Harmonizome dataset Carcinogenome Chemical Perturbation Carcinogenicity Signatures
Description: 1,1-dibutyl-2-oxohydrazine 21.49 um perturbation at 24 h in HEPG2 (Carcinogenome)
Set type: small molecule perturbation
Association: gene-small molecule perturbation associations by differential expression of gene following small molecule perturbation
Measurement: gene expression by L1000 assay

Increased expression (16):
- UBQLN2 (ubiquilin 2)
- EVL (Enah/Vasp-like)
- DYRK3 (dual specificity tyrosine phosphorylation regulated kinase 3)
- P4HTM (prolyl 4-hydroxylase, transmembrane)
- PLSCR1 (phospholipid scramblase 1)
- MLLT11 (MLLT11 transcription factor 7 cofactor)
- VGLL4 (vestigial like family member 4)
- AGL (amylo-alpha-1,6-glucosidase and 4-alpha-glucanotransferase)
- CXCL2 (C-X-C motif chemokine ligand 2)
- COPS7A (COP9 signalosome subunit 7A)
- NUDT9 (nudix hydrolase 9)
- DDX42 (DEAD-box helicase 42)
- TSPAN6 (tetraspanin 6)
- IKBKE (inhibitor of nuclear factor kappa B kinase subunit epsilon)
- TCTA (T cell leukemia translocation altered)
- PRR15L (proline rich 15 like)

Decreased expression (25):
- TLCD3A (TLC domain containing 3A)
- TP53BP2 (tumor protein p53 binding protein 2)
- VAT1 (vesicle amine transport 1)
- UGDH (UDP-glucose 6-dehydrogenase)
- ITFG1 (integrin alpha FG-GAP repeat containing 1)
- ISOC1 (isochorismatase domain containing 1)
- GNAS (GNAS complex locus)
- IARS2 (isoleucyl-tRNA synthetase 2, mitochondrial)
- LDHD (lactate dehydrogenase D)
- SLC7A5 (solute carrier family 7 member 5)
- PLK1 (polo like kinase 1)
- MAPK13 (mitogen-activated protein kinase 13)
- NGRN (neugrin, neurite outgrowth associated)
- PRPF4 (pre-mRNA splicing tri-snRNP complex factor PRPF4)
- RFC2 (replication factor C subunit 2)
- SLC35F2 (solute carrier family 35 member F2)
- CHIC2 (cysteine rich hydrophobic domain 2)
- OXA1L (OXA1L mitochondrial inner membrane insertase)
- CD58 (CD58 molecule)
- HSPA8 (heat shock protein family A (Hsp70) member 8)
- RGS2 (regulator of G protein signaling 2)
- EGF (epidermal growth factor)
- NVL (nuclear VCP like)
- FIS1 (fission, mitochondrial 1)
- MAP4K4 (mitogen-activated protein kinase kinase kinase kinase 4)
